Gene list: CPC006 PC3 6H-bms-536924-11.1
Species: Homo sapiens
Database: Enrichr library LINCS L1000 Chem Pert
Set type: genes differentially expressed after treatment with a drug or compound
Resource: https://clue.io/

Up-regulated or higher (60):
DDB1, NR4A2, SIGLEC8, EPS8, DYNC1LI2, IGHM, IDUA, IPO7, TAPBPL, ITCH, DYNC2LI1, NPHP4, GMFB, CBLL1, PRDM2, KCND3, FGF14, JAG1, HSD17B11, OR7A5, HUNK, GBE1, KCNQ2, PYCR1, KPNA6,
CDH3, SPICE1, SLC25A13, PTMA, ALDH9A1, IL16, TCP11L1, PGGT1B, NUP153, CLEC1B, TRPM3, BCKDHB, PRDX2, CXCR4, KPNB1, NPBWR2, ITM2B, OR7C1, CFAP410, KAZN, MVB12B, ZXDB, TBC1D1, PMP22, PLXNB2,
AURKA, ZNF365, ADH5, DYNLT3, OGT, SLC27A3, CTNNAL1, APEH, IGSF9B, CA14

Down-regulated or lower (27):
- ADCY2 (adenylate cyclase 2)
- AMZ2 (archaelysin family metallopeptidase 2)
- ARL4C (ARF like GTPase 4C)
- ATF7IP (activating transcription factor 7 interacting protein)
- ATP9B (ATPase phospholipid transporting 9B)
- B4GALT7 (beta-1,4-galactosyltransferase 7)
- BAIAP2 (BAR/IMD domain containing adaptor protein 2)
- BMP7 (bone morphogenetic protein 7)
- CAPRIN2 (caprin family member 2)
- CDK16 (cyclin dependent kinase 16)
- CIB2 (calcium and integrin binding family member 2)
- CPS1-IT1 (CPS1 intronic transcript 1)
- DEPDC5 (DEP domain containing 5, GATOR1 subcomplex subunit)
- DHRS2 (dehydrogenase/reductase 2)
- DHRS9 (dehydrogenase/reductase 9)
- DYNLL1 (dynein light chain LC8-type 1)
- EGR1 (early growth response 1)
- ESRRG (estrogen related receptor gamma)
- GYPA (glycophorin A (MNS blood group))
- HLA-DMA (major histocompatibility complex, class II, DM alpha)
- HLF (HLF transcription factor, PAR bZIP family member)
- MELK (maternal embryonic leucine zipper kinase)
- MTERF3 (mitochondrial transcription termination factor 3)
- PAX8 (paired box 8)
- PRKAR1B (protein kinase cAMP-dependent type I regulatory subunit beta)
- SLC5A6 (solute carrier family 5 member 6)
- TMCO1 (transmembrane and coiled-coil domains 1)
